Organism: Homo sapiens
Source: Enrichr library LINCS L1000 Chem Pert
Set type: genes differentially expressed after treatment with a drug or compound
Resource: https://clue.io/

Up-regulated or higher (21):
CCNC, AASS, NUDT21, UBR7, BTF3P11, KATNA1, BRF2, GPX2, GNL3L, RAD50, DNAI2, POU4F2, FBLN2, ARID4A, ZWILCH, ZXDB, CDKN2A, TNFAIP8, KAZN, DUSP7, AHNAK

Down-regulated or lower (11):
- ADRB3 (adrenoceptor beta 3)
- AMOT (angiomotin)
- ASS1 (argininosuccinate synthase 1)
- CDC14A (cell division cycle 14A)
- CHP2 (calcineurin like EF-hand protein 2)
- DSCR4 (Down syndrome critical region 4)
- FEZ2 (fasciculation and elongation protein zeta 2)
- GATA3 (GATA binding protein 3)
- NAV2 (neuron navigator 2)
- PRKACA (protein kinase cAMP-activated catalytic subunit alpha)
- VAT1 (vesicle amine transport 1)

Gene list: CPC015 MCF7 24H-donepezil hydrochloride-10.0
